Cinacalcet_Hs 766T
Homo sapiens, Harmonizome dataset Tahoe Therapeutics Tahoe 100M Perturbation Atlas

Cinacalcet perturbation in Hs 766T cell line (Tahoe Therapeutics)

Set type: drug perturbation
Association: gene-drug perturbation associations by differential expression of gene following drug perturbation
Measurement: gene expression by RNA-seq

Increased expression (100):
- CEMIP (cell migration inducing hyaluronidase 1)
- MTSS1 (MTSS I-BAR domain containing 1)
- FLNB (filamin B)
- TIMP3 (TIMP metallopeptidase inhibitor 3)
- FOXO1 (forkhead box O1)
- FN1 (fibronectin 1)
- PHLDB2 (pleckstrin homology like domain family B member 2)
- NRIP1 (nuclear receptor interacting protein 1)
- EFNA5 (ephrin A5)
- ZMYND8 (zinc finger MYND-type containing 8)
- IL1RAPL1 (interleukin 1 receptor accessory protein like 1)
- ITGA2 (integrin subunit alpha 2)
- FNIP1 (folliculin interacting protein 1)
- ST3GAL6 (ST3 beta-galactoside alpha-2,3-sialyltransferase 6)
- AOPEP (aminopeptidase O (putative))
- GPRC5A (G protein-coupled receptor class C group 5 member A)
- SULF1 (sulfatase 1)
- NCOA3 (nuclear receptor coactivator 3)
- MINDY2 (MINDY lysine 48 deubiquitinase 2)
- BLCAP (BLCAP apoptosis inducing factor)
- SEC31A (SEC31 homolog A, COPII component)
- KIAA1217 (KIAA1217)
- CD44 (CD44 molecule (IN blood group))
- TRIO (trio Rho guanine nucleotide exchange factor)
- OSMR (oncostatin M receptor)
- EPB41L1 (erythrocyte membrane protein band 4.1 like 1)
- SCD (stearoyl-CoA desaturase)
- RAI14 (retinoic acid induced 14)
- ABI3BP (ABI family member 3 binding protein)
- FRMD5 (FERM domain containing 5)
- KDM7A (lysine demethylase 7A)
- STC1 (stanniocalcin 1)
- PLAT (plasminogen activator, tissue type)
- LUZP1 (leucine zipper protein 1)
- VCL (vinculin)
- LRRFIP1 (LRR binding FLII interacting protein 1)
- NAB1 (NGFI-A binding protein 1)
- PRELID2 (PRELI domain containing 2)
- RERE (arginine-glutamic acid dipeptide repeats)
- SLC6A6 (solute carrier family 6 member 6)
- NR3C1 (nuclear receptor subfamily 3 group C member 1)
- BMAL2 (basic helix-loop-helix ARNT like 2)
- RIN2 (Ras and Rab interactor 2)
- ITCH (itchy E3 ubiquitin protein ligase)
- SMAD3 (SMAD family member 3)
- NRG1 (neuregulin 1)
- RAD51B (RAD51 paralog B)
- ADAM10 (ADAM metallopeptidase domain 10)
- EHF (ETS homologous factor)
- METTL15 (methyltransferase 15, mitochondrial 12S rRNA N4-cytidine)
- LDLR (low density lipoprotein receptor)
- ANKH (ANKH inorganic pyrophosphate transport regulator)
- SEPTIN9 (septin 9)
- NCOR2 (nuclear receptor corepressor 2)
- SLC45A4 (solute carrier family 45 member 4)
- SLC5A3 (solute carrier family 5 member 3)
- KIF16B (kinesin family member 16B)
- DOK5 (docking protein 5)
- RABGEF1 (RAB guanine nucleotide exchange factor 1)
- PDLIM5 (PDZ and LIM domain 5)
- RPS6KA3 (ribosomal protein S6 kinase A3)
- RALY (RALY heterogeneous nuclear ribonucleoprotein)
- CUL4B (cullin 4B)
- BCAR3 (BCAR3 adaptor protein, NSP family member)
- ATXN1 (ataxin 1)
- CNTNAP3 (contactin associated protein family member 3)
- ARHGAP23 (Rho GTPase activating protein 23)
- FNDC3B (fibronectin type III domain containing 3B)
- ITGA3 (integrin subunit alpha 3)
- CTNNA1 (catenin alpha 1)
- PTPN1 (protein tyrosine phosphatase non-receptor type 1)
- MYO9A (myosin IXA)
- SPATS2 (spermatogenesis associated serine rich 2)
- SPATS2L (spermatogenesis associated serine rich 2 like)
- TPTEP2-CSNK1E (TPTEP2-CSNK1E readthrough)
- MCL1 (MCL1 apoptosis regulator, BCL2 family member)
- KDM4C (lysine demethylase 4C)
- NLRP1 (NLR family pyrin domain containing 1)
- CREB1 (cAMP responsive element binding protein 1)
- CMIP (c-Maf inducing protein)
- LOXL2 (lysyl oxidase like 2)
- CTNND1 (catenin delta 1)
- AKAP13 (A-kinase anchoring protein 13)
- CLIC4 (CLIC family member 4)
- CASK (calcium/calmodulin dependent serine protein kinase)
- VMP1 (vacuole membrane protein 1)
- PODXL (podocalyxin like)
- SLC14A1 (solute carrier family 14 member 1 (Kidd blood group))
- CLDN1 (claudin 1)
- SYNJ2 (synaptojanin 2)
- TMTC2 (transmembrane O-mannosyltransferase targeting cadherins 2)
- KDM2A (lysine demethylase 2A)
- LIFR (LIF receptor subunit alpha)
- DOCK4 (dedicator of cytokinesis 4)
- DPYSL2 (dihydropyrimidinase like 2)
- IGF2BP3 (insulin like growth factor 2 mRNA binding protein 3)
- CDK6 (cyclin dependent kinase 6)
- SEMA4B (semaphorin 4B)
- DOCK5 (dedicator of cytokinesis 5)
- DSCAM (DS cell adhesion molecule)

Decreased expression (100):
TMSB10, HSP90B1, PTMA, MT2A, RPS6, KRT17, ANXA1, LMNA, GAPDH, RPS8, RPS3, IFITM3, RPS19, RPL11, RPS21, LOC112694756, RPLP1, S100A10, HSP90AB1, YBX1, RPS12, HSPA5, SH3BGRL3, LDHA, ENO1,
EIF2S2, RPL23, RPL8, HNRNPA2B1, CAV1, NUCKS1, RPS13, S100A2, RPL12, RPL37, MT1X, B2M, RPS2, CALR, YBX3, CANX, EEF2, S100A9, TMSB4X, EZR, PSMA7, MORF4L2, RPL13A, RPL19, DSTN,
RPLP2, RPL36, PGK1, ANO1, GNAS, TPM3, MARCKS, TAGLN2, LUC7L3, RPL35, SLC25A5, CNRIP1, RPL7, DRAP1, HSP90AA1, S100A6, TOP1, PFN1, FTH1, SEC61G, PPDPF, RPS4X, RPL30, SF3B2, EMP1,
RPL5, LGALS1, RACK1, HSPD1, ANXA2, IGFBP6, S100A11, RPL17-C18orf32, RBM39, SEPTIN7, NAMPT, S100A4, EIF4A1, RPN2, KRT14, EEF1D, FTL, RPL18, PKM, RPS20, RPL37A, RPL32, APLP2, TAF1D, RAB2A
